Organism: Rattus norvegicus
Source: Enrichr library DrugMatrix
Set type: genes differentially expressed in rat or human cells and tissues after a compound
Resource: https://ntp.niehs.nih.gov/drugmatrix/

Up-regulated or higher (262):
Zcchc7, Tsn, Asic3, Ube2g1, Oxr1, Trappc5, Ints13, Sert1, F5, Prlr, Dlgap4, Trio, Mycbp2, Rpp25l, Mxd4, Msl2, Baat, Ghdc, Cd47, Abcb10, Rbms3, Mef2a, Gapvd1, Chst10, Mrpl43,
Enpep, Cisd2, Mrpl18, Secisbp2l, Tpp1, Pgap2, Srrm2, Bcr, Nr2f2, Camk2n1, Eps8, Psma4, Inhbe, Ahdc1, Tsc22d4, Nf1, Csde1, Mtdh, Fkbp5, Plagl1, Sc5d, Eif3a, Ccdc86, Dapk1, Alpk3,
Syt17, Uty, Qki, Rai14, Abcc1, Vps51, Cideb, Camk2g, Myo9b, Cyp1a1, Pnrc1, Fam120a, Rrp7a, Mrpl45, Rps17, Casr, Psma6, Ube2b, Stx7, Pld2, Glul, Faap24, Bach1, Pum1, Maf,
Bmpr1a, Scn4a, Ctsl, Wipf1, Prelid1, Ednrb, Mmp2, Mtmr9, Clic2, Jmjd1c, Tln2, Tcf4, Irf2bpl, Igfbp5, Ybx1, Galm, Pxmp4, Ppp3ca, Uqcrh, Ccng1, Cfl1, Atp2b1, Marcks, Ibsp, Ccnt2,
Cldnd1, Wsb2, Pts, Copz1, Nlgn2, Tor1aip1, Immt, Slc4a4, Tob2, Gda, Top1, Bmpr2, Magt1, Tmed9, Rbm25l1, Map3k12, Ipmk, Kdm5b, P4ha1, Stat3, Palm2akap2, Cdkn1c, Ddx6, Gsta2, Pals1,
Rnf166, Tsc22d2, Srrm1, Paics, Cdc42, Dnajb9, Lman1, Loxl2, Src, Cbx6, Tnc, Cxxc5, Hectd1, Dcn, Kcna2, Pdlim5, Hmga2, Fyttd1, Clcn1, Capn15, Wbp1l, Abcc4, Xylb, Anp32a, LOC682217,
Zdhhc20, Chd4, Klf9, Rabl6, Hip1, Vapb, Rnls, Rab8b, Sars1, Txnip, Itm2c, Tacr1, Dgkg, Zfp462, Sertad2, Mpp1, Brd2, Isg20l1, Ube2r2, Hipk2, Ddx24, Serpini2, Slc25a30, Nfib, Med19,
Ppp4r3a, Id2, Id4, Desi2, Lrp6, Usf2, Popdc2, Klf6, Lamp2, Dao, Banf1, Gpatch8, Espn, Rpp14, Add3, Mrps5, Dusp2, Cpne3, Tnf, Nptxr, Dst, Acta2, Msi2, Stt3b, Cpd,
Jade1, Nup214, Avpr2, Erg, Mgat3, Cdc50a, Hadh, Adora3, Kmt5a, Smad5, Pdia3, Acp2, Hrg, Nt5e, Glod5, Ca2, Wdr37, Wdfy1, Adipor2, Papola, Usp7, Gpr21, Pdpk1, Asxl1, Slc17a5,
Adap2, Ep300, Abi1, Utp3, Pabir1, Mag, Galnt2, Cdk19, Klf7, Znrf1, Hao2, Cavin1, Dnajc3, Fst, Rcor1, Tpt1, Plpp3, Bend5, Zbtb7a, Klf4, Usp2, Hand1, Arhgef12, Pecr, Alcam,
Med1, Agtrap, Spon1, Cblb, Foxa3, Tmed7, Creg1, Gldc, Kmt2e, Vdr, Pcmtd2, Dyrk2

Down-regulated or lower (338):
Rpl39, Larp4b, Gatm, Hspe1, Rnasek, Btf3, Acadvl, Serp1, Nit1, Pole4, Osgin1, Sumo3, Sod1, Wfdc2, Slc35b3, Nit2, Sccpdh, Ephx2, Maf1, Pfdn5, Ezr, Yipf1, Ctnnal1, Anapc5, Serf2,
Atp1b1, Marchf6, Rpsa, Esd, Nherf1, Galnt11, Higd2a, Rhot1, Rarres2, Bkgd, Cndp1, Nat8f3, Micos10, Tagln2, Thnsl2, Bsg, Dusp11, Atp5mc2, Acss2, Ankrd13c, Hsd11b2, Acadl, Hnmt, Atp5f1d, Psma2,
Myh9, Degs1, Gdi2, Arpc1a, RT1-Da, Mcee, Samm50, Mpc1, Hcfc1r1, Dcxr, Cryab, Pkig, Acsm2, Mif, Npc2, Dstn, Tardbp, Trappc1, Atp5mc3, Nudt4, Tmem14c, Tprg1l, Dnpep, Slc22a18, Eif4g2,
Kgd4, Sptbn1, Eef1b2, Trim28, Fbln5, Slc37a4, Fxyd2, Acy1, Haao, Slc19a1, Dmgdh, Copa, Rnf5, Rbm39, Hexa, Grpel1, Sdhb, Stmn1, Cycs, Rbpms2, Rab11a, C18h18orf32, Ndufb8, UGT1A6, Dpp4,
Cx3cl1, Nme2, Psma1, Cmbl, Gspt1, Cotl1, Rack1, Sypl1, Gstp1, Wls, Atp5pb, Snw1, Btbd1, Mccc1, RGD1564906, Pacc1, Ndufb5, Rpl23, Sdcbp, Rpl12, Ssna1, Odc1, Mcrip2, Tmem176a, Pyroxd2,
Calm3, Crtap, Tarbp2, Rps3a, Lamtor1, Rnf10, Calml4, Tgm2, Ndufa10l1, Lrp2, Selenbp1, Pnpla2, Mrps25, Ccdc47, Slco1a1, Apoe, Nap1l4, Fuom, Pbld1, Sparc, Cox5a, Epcam, Pttg1ip, Aldh6a1, Cops9,
Rps15, Slc25a10, Cltrn, Atp5po, Comt, LOC103690178, Pgrmc1, Ahcy, Plbd2, Gc, Mrpl17, Ppp1cc, Lactb2, Ap2m1, Txn1, Slc25a45, Hbs1l, Srsf5, Osbpl9, Gsta3, Mbd3, Aif1, Mrpl16, Rab5if, Rps19,
Iah1, Mrps12, C5h1orf210, Rps8, Rps11, Rida, Idh3g, Cxcl12, Smim7, Uqcrc2, Cela1, Vps29, Hsbp1, Kifc1, Hprt1, Pold4, Decr1, Kiaa1191, Abhd17c, Gclc, Slc25a3, Tst, Ubqln1, Hspa8, Fn3k,
Ssr2, Cox7b, Tram1, Psat1, Folr1, Sft2d1, Ndufa5, Agxt2, Sar1b, Atrnl1, Mrps9, Ndufs7, Prdx2, Khk, Tsc22d1, Mrps23, Hnrnpm, Arl2bp, Acadm, Mrpl53, Copb2, Cyp4a8, Tmem256, Cisd1, Wdr1,
Glb1, Pcbp1, Nedd8, Pgk1, Wbp2, Vdac2, Fmo1, Msrb1, Rpl10, Dusp7, Cmpk1, Pgam1, Cox19, Gnb1, Plac8, Canx, Rpl6, Rab29, Akr7a3, Tmlhe, Atp5mc1, Tomm22, Tff3, Tubb4b, Sub1,
G0s2, Etnk1, Nnt, Pah, Grhpr, Tspan3, Ywhah, Mrps33, Acaa2, Scoc, Phb2, Abhd14b, Prdx1, Entpd4, Adi1, Ppp1ca, Ldha, Fbp1, Dram2, Cd63, Dio1, Cryz, Tpm4, Fth1, Skap2,
Plpp2, Selenof, Cd74, Cib1, G6pc1, Tbca, Snx3, Selenop, Zfand6, Retsat, Psmb3, Rps20, Acox1, Nubp1, Mrps35, Ethe1, Ugdh, Trir, Mdh2, Nrep, Hmgn1, Stmp1, Spcs3, Gpx3, Dusp3,
Adss2, Pnrc2, Snx5, Crym, Krt7, Mrfap1, Slc3a1, Mrps16, Rpl29, Plekhb2, Ldhal1, Itpa, Ces1c, Ppp2ca, Slc22a1, Anxa1, Ttc1, Lrpap1, Eif5, Oxa1l, Pck1, Mesd, Coa5, Gamt, Apcs,
Cox7a2l, Akr1a1, LOC685548, Atp6v0e2, Hadhb, Rmnd5a, Aadat, Psph, Rps6, Taldo1, Slc22a2, Ndrg1, Cstb

Gene list: 6-Mercaptopurine-25 mg/kg in Corn Oil-Rat-Kidney-1d
